Organism: Homo sapiens
Source: Enrichr library LINCS L1000 Chem Pert Consensus Sigs
Set type: genes differentially expressed after treatment with a drug or compound
Resource: https://maayanlab.cloud/sigcom-lincs/#/Download

Up-regulated or higher (242):
DPYSL3, LGR4, CDH2, ZSCAN31, SPINK5, BBOX1, LYPD1, AQP1, ADIRF, SIRT5, THBS4, EAPP, PLN, PODXL, SOBP, MYH11, ZFPM2, LAMP3, CD93, AVL9, LPCAT1, SNRPF, FRMD4B, EIF5, RBP1,
IGHMBP2, CLIC4, RSAD2, COL14A1, AMIGO2, MX1, GUCY1A1, HOPX, PRUNE2, SMS, SLC47A1, DOK5, RAP1GDS1, BAZ2B, RNF128, HPGD, SPIN1, IFI6, PDZD2, CRYZ, BNC2, WWTR1, RGS5, SCUBE2, TSLIG3A,
BARD1, MCTS1, GREM1, TIMM8B, POLR2I, MYL9, ATP6V1D, UCP2, MSMO1, TSPAN7, HIP1, CDH6, DCHS1, JPT1, SERPINB6, RHOBTB3, ISG15, DLC1, AHNAK2, FN1, SC5D, ELOVL6, SOWAHC, MAGED2, MN1,
PCOLCE2, CPE, DEGS1, BCHE, DLK1, SORL1, ACKR3, CHODL, CD200, EIF1AY, MALL, TNS1, PTPRN2, GSTA4, GALNT6, PPP1R13B, RPS4Y1, HMGB3, AK4, ADGRF5, IGFBP2, POGLUT2, OAS3, TIAM1, BGN,
HMGN3, SFTPB, VWF, CRK, LPL, ESR1, SCNN1A, IFIT1, GUCY1B1, SLC39A8, NSG1, EVA1B, RMND1, TPBG, ENOPH1, IFI44, ZNF586, OLFML3, TGM1, MATN2, MDK, BZW1, RAMP1, RGCC, PDGFC,
ACTG2, NUBPL, PELI1, PPT1, FABP5, LSM5, MYO5C, GALNT11, PROM1, ELN, CDKN2C, ERBB4, CHN2, CACYBP, ITM2A, ACOX2, TYROBP, GGCT, IFI27, ZBTB20, ACP5, PCP4, WASF1, KLHL23, HERC5,
DCPH1, PTPRD, POSTN, IGFBP5, NAB1, SPRY2, QPRT, CEACAM5, ARHGDIB, DACH1, GPM6A, AOC1, KCNE4, KLK12, FUT8, SPRY1, BDH2, PLGRKT, FBXL5, CXCL14, TSPAN12, RET, FKBP3, MGP, TPRKB,
ERG, PRODH, PTGIS, COBLL1, ADGRA3, IFIT5, FBP1, IFI44L, OAS1, RBPMS, PDZK1, ATP5ME, SPARCL1, ZBTB10, LSM2, WT1, JMJD6, PDLIM3, NPR1, DNMT3A, CRABP2, CDH5, ZNF329, PHLDA1, PTGS2,
LMO2, FAM107A, EFNB2, RBBP8, SPON1, ZNF32, RNASE1, CYP4B1, TEK, RPS6KA2, ARL4A, FRZB, PLAAT3, SALL2, IFNAR2, PSMA6, ACAA2, LMO3, WASHC3, NFIB, TSPAN13, TCF21, TFF3, AUTS2, GREB1,
SCG5, RAPGEF5, SFTPA2, ICAM2, ASTN2, TDO2, PUDP, LAMP5, TGFB3, HMGN4, TTC39A, ZNF551, NETO2, TMEM176B, LGALS3BP, CASP2, CHL1

Down-regulated or lower (246):
GSDMB, SFRP1, ITGBL1, TMED9, CYP26B1, KLF4, TRIM2, SERPINE2, IL2RB, HLA-DOB, FAT1, PSAP, EXT1, SNRPB, NDRG2, SCPEP1, NAMPT, ARNT2, GRIA2, CCR7, WDTC1, SERPINB7, KRT6A, SERPINB5, ALB,
GCLM, SIRPA, PAK1, GCNT1, SOD2, AKR1B1, ITK, IKZF1, L1CAM, SLC7A5, CST3, NSFL1C, KPNA6, NCOA4, AKR1B10, SLC15A2, PYCARD, TCN1, AIM2, HBB, AHNAK, DEFA4, CYP1B1, CHPT1, SERPINB3,
MS4A3, VNN1, AZU1, CD86, S100A7, SLPI, MYBPC1, DEPP1, HMGCS2, P4HTM, LAPTM4B, PEA15, CPD, HEBP2, CD40, SERPING1, GABRB1, HBD, YBX3, ITIH2, NOTCH2, LTF, ATP1A1, CX3CR1, LCK,
MED24, PCNA, WNT5A, GADD45B, LITAF, SNAI2, HERPUD1, HNMT, FADS3, PSMD3, GNLY, YTHDF1, CCNB1, COG5, KYNU, ID1, CSTA, CXCL9, XYLT1, PPBP, AKR1C2, CASP8, FCER1A, KRT81, SLC16A1,
F5, CHAC1, APOA2, PXMP2, CLCA2, MBOAT7, MAP3K5, ADM, HLA-DQA1, CLTB, RGS13, TPD52L1, ADAM10, TM9SF3, CAPN2, TMC5, FOXC1, SLC38A2, LOX, CEBPB, VTCN1, MSX1, PSCA, AKR1C1, NRGN,
NTS, AHSG, SAT1, VLDLR, CYC1, PACSIN2, CHI3L2, SHANK2, JAG1, APOB, GZMB, SERPINA3, TXNIP, SLC39A14, CCDC86, TGFBI, APOBEC3B, GRN, MT1X, STAP1, ELANE, KRT17, PTPRF, PSG5, CIAO3,
ALDH1A1, OPN3, PF4, STEAP3, FOXG1, PTGES, CPS1, MMP7, AKR1C3, SLC6A14, EEF1A2, HSD17B2, BASP1, IRS2, COL15A1, B4GALT1, CA2, ADAM28, SND1, CEMIP, FKBP11, PERP, ELP1, CCR2, KRT7,
GLG1, TM4SF4, ANXA2, OSR2, SSX1, S100A8, PTPRM, SPOCK1, GPATCH8, RTN3, ASNS, PIEZO1, DSP, SLC7A1, HSPA8, EIF3B, PDE8B, HOXB6, PIGR, ACO2, KRT16, RNASE2, TGFBR2, HGSNAT, ADAMDEC1,
TNFRSF10B, LARP6, TFAP2C, GABRP, ADRB2, PHKA1, TMPRSS2, FCN1, PAPSS1, SECTM1, STUB1, DNAJA3, F3, XK, KRT5, NCF2, SPSB3, PRKCA, TMEM158, KRT14, S100P, RARRES1, ADH1B, BTG1, CTSB,
ITIH3, FSD1, GZMA, SUN1, VEGFA, ORC1, TMBIM1, ADIPOR2, MKNK1, SOX9, COL11A1, SVEP1, SCGB2A1, TENT5A, RIPOR2, C3, IRF6, S100A9, PCMTD2, ITGB4, UAP1

Gene list: Purvalanol-B
